Organism: Homo sapiens
Source: Harmonizome dataset CMAP Signatures of Differentially Expressed Genes for Small Molecules
Set type: small molecule perturbation
Association: gene-small molecule associations by differential expression of gene following small molecule perturbation
Measurement: gene expression by microarray

Increased expression (100):
C19orf73, OASL, DNAI2, HFE, TRIM2, IFT27, PLCD1, LTBP2, CSTF2T, MDM2, CFAP70, MAP1A, ITGB4, CTNS, BTG2, ESR1, KIF25-AS1, ANAPC5, SIRT5, KCNN3, MDM4, USP2, KRT83, DVL3, KLF12,
ACP3, SMAD5, CD82, EHD2, SGPL1, KLHL25, ULK2, CD248, SLC35E2A, RPL3L, ZFP36L2, TACSTD2, CEP350, EIF2AK1, MXD4, GAD2, TAPBP, PACRG, FGD1, BMP1, MAPKAPK2, NRL, PLAU, ZNF137P, ZNF287,
ERG, ANP32A, ULBP2, TMEM63A, DEF6, TCTN2, PTGFR, TTC38, OLFM1, CHRNB2, THRAP3, PRKAR2A, GAS6, EVPL, NAA80, SNX29P2, MAP2K2, TREX1, FGFR1, TMEM8B, SGSM3, KAZN, KRIT1, ZNF750, ZCCHC24,
FKBP10, SDC3, SLC4A4, SHFL, MAPK7, ERICH1, PLEKHF1, CNN3, GRIP2, PDE3B, ADAM12, DGKI, MFGE8, ASPSCR1, PDZD2, MIR9-1HG, CEND1, OTULINL, TMEM259, HBS1L, HNF1B, LLGL1, GPR176, NFKBIB, PEX11A

Decreased expression (99):
A4GALT, ABHD18, ADTRP, ALOX15, ALPK1, ARHGEF16, ASPHD1, ATP8B1, B3GALT4, B3GNT3, BBC3, C1orf21, C5AR2, CCZ1B, CEL, CLCN6, CLSPN, CPAP, DCAF16, DCUN1D2, DNAJC22, DNAJC28, DOK5, ECHDC2, F3,
FAAP24, FBXW12, GADD45G, GINS4, GTF2A1, GTF2H3, GUSBP3, H4C4, HOXB2, IMPACT, INO80D, IQSEC2, ITGA3, JMJD4, KHDRBS2, KLK5, LIN7B, MAP3K14, MBTD1, MC1R, MEIS1, MFSD11, MXD3, MYO1F, NCALD,
NELL2, NOS1AP, NPY5R, NRSN2, NT5DC3, NUDT18, OVGP1, PADI1, PDK1, PIK3R2, PKD1L1-AS1, PRDM14, PTPN14, RELB, RIPK1, RPL23AP32, SCUBE2, SFRP5, SIGLEC15, SLC26A2, SLC44A1, SLC9A8, SMPDL3B, SULT1B1, SUZ12P1,
TARP, TMEM51, TRAIP, TRAPPC14, TRIM16, TRMT2B, TRMT9B, UBQLN4, USP27X, USP5, VASH2, VEZT, XRCC2, ZNF136, ZNF160, ZNF204P, ZNF394, ZNF506, ZNF652, ZNF665, ZNF668, ZNF721, ZNF778, ZSWIM1

Set: bephenium hydroxynaphthoate-6466
